Gene list: HMS3745G19
Species: Homo sapiens
Database: Harmonizome dataset DeepCoverMOA Drug Mechanisms of Action
Link: https://pubchem.ncbi.nlm.nih.gov/compound/3090938
Set type: drug perturbation
Association: gene-small molecule associations by differential expression of gene following small molecule perturbation
Measurement: protein expression by mass spectrometry

High expression (100):
- ABHD2 (abhydrolase domain containing 2, acylglycerol lipase)
- PIP (prolactin induced protein)
- APOB (apolipoprotein B)
- KSR2 (kinase suppressor of ras 2)
- HMGCR (3-hydroxy-3-methylglutaryl-CoA reductase)
- DIPK1B (divergent protein kinase domain 1B)
- PAH (phenylalanine hydroxylase)
- PCSK9 (proprotein convertase subtilisin/kexin type 9)
- SCD (stearoyl-CoA desaturase)
- HMGCS1 (3-hydroxy-3-methylglutaryl-CoA synthase 1)
- FGFBP1 (fibroblast growth factor binding protein 1)
- FDFT1 (farnesyl-diphosphate farnesyltransferase 1)
- SQLE (squalene epoxidase)
- SCNN1A (sodium channel epithelial 1 subunit alpha)
- MSMO1 (methylsterol monooxygenase 1)
- CYP51A1 (cytochrome P450 family 51 subfamily A member 1)
- IDI1 (isopentenyl-diphosphate delta isomerase 1)
- DOCK11 (dedicator of cytokinesis 11)
- LDLR (low density lipoprotein receptor)
- MVK (mevalonate kinase)
- PRELID3B (PRELI domain containing 3B)
- SLC49A4 (solute carrier family 49 member 4)
- SC5D (sterol-C5-desaturase)
- MT1X (metallothionein 1X)
- TSPAN3 (tetraspanin 3)
- FAM110C (family with sequence similarity 110 member C)
- DHCR7 (7-dehydrocholesterol reductase)
- LSS (lanosterol synthase)
- ATP6V1F (ATPase H+ transporting V1 subunit F)
- TNFRSF12A (TNF receptor superfamily member 12A)
- RNASEH1 (ribonuclease H1)
- CD63 (CD63 molecule)
- MEX3C (mex-3 RNA binding family member C)
- ADAR (adenosine deaminase RNA specific)
- ERICH5 (glutamate rich 5)
- HSD17B7 (hydroxysteroid 17-beta dehydrogenase 7)
- DHCR24 (24-dehydrocholesterol reductase)
- FRRS1 (ferric chelate reductase 1)
- FADS1 (fatty acid desaturase 1)
- ERG28 (ergosterol biosynthesis 28 homolog)
- SOX13 (SRY-box transcription factor 13)
- S100A5 (S100 calcium binding protein A5)
- SREBF2 (sterol regulatory element binding transcription factor 2)
- ACSS2 (acyl-CoA synthetase short chain family member 2)
- FAR1 (fatty acyl-CoA reductase 1)
- ATF6B (activating transcription factor 6 beta)
- MVD (mevalonate diphosphate decarboxylase)
- TACSTD2 (tumor associated calcium signal transducer 2)
- LPIN1 (lipin 1)
- ZNF653 (zinc finger protein 653)
- NEU1 (neuraminidase 1)
- HMOX1 (heme oxygenase 1)
- CFAP57 (cilia and flagella associated protein 57)
- TMEM59 (transmembrane protein 59)
- LTBP3 (latent transforming growth factor beta binding protein 3)
- RPL31 (ribosomal protein L31)
- IGSF8 (immunoglobulin superfamily member 8)
- GON7 (GON7 subunit of KEOPS complex)
- B4GALT5 (beta-1,4-galactosyltransferase 5)
- NRP1 (neuropilin 1)
- LRP10 (LDL receptor related protein 10)
- ABHD3 (abhydrolase domain containing 3, phospholipase)
- ACAT2 (acetyl-CoA acetyltransferase 2)
- CACNA1E (calcium voltage-gated channel subunit alpha1 E)
- NDFIP2 (Nedd4 family interacting protein 2)
- MLXIPL (MLX interacting protein like)
- TNFRSF21 (TNF receptor superfamily member 21)
- DOP1A (DOP1 leucine zipper like protein A)
- PRCP (prolylcarboxypeptidase)
- PFKFB4 (6-phosphofructo-2-kinase/fructose-2,6-biphosphatase 4)
- MID1IP1 (MID1 interacting protein 1)
- OSMR (oncostatin M receptor)
- GXYLT1 (glucoside xylosyltransferase 1)
- ABCB1 (ATP binding cassette subfamily B member 1)
- AGPAT4 (1-acylglycerol-3-phosphate O-acyltransferase 4)
- SAYSD1 (SAYSVFN motif domain containing 1)
- H2BC26 (H2B clustered histone 26)
- CEP89 (centrosomal protein 89)
- MED10 (mediator complex subunit 10)
- SCARB1 (scavenger receptor class B member 1)
- DBI (diazepam binding inhibitor, acyl-CoA binding protein)
- ZNF771 (zinc finger protein 771)
- H1-0 (H1.0 linker histone)
- PUS10 (pseudouridine synthase 10)
- STYK1 (STY kinase 1)
- FDPS (farnesyl diphosphate synthase)
- UPP1 (uridine phosphorylase 1)
- NOLC1 (nucleolar and coiled-body phosphoprotein 1)
- RBM4B (RNA binding motif protein 4B)
- APOE (apolipoprotein E)
- MICB (MHC class I polypeptide-related sequence B)
- KCNN4 (potassium calcium-activated channel subfamily N member 4)
- CPEB3 (cytoplasmic polyadenylation element binding protein 3)
- JPT1 (Jupiter microtubule associated homolog 1)
- TRIB3 (tribbles pseudokinase 3)
- SREBF1 (sterol regulatory element binding transcription factor 1)
- ALDOC (aldolase, fructose-bisphosphate C)
- RNF126 (ring finger protein 126)
- LCP1 (lymphocyte cytosolic protein 1)
- DNM1L (dynamin 1L)

Low expression (99):
MCOLN1, KLHL23, LRRC58, HPD, ASAH1, PPT1, CLN5, NEIL3, SATB1, FBXL4, HOXA7, RMI2, CDC25A, SMPD1, NAAA, ULK1, SLC7A1, TSPAN31, ZRANB1, FSTL1, CCAR2, CBX7, OSCP1, LRR1, PLIN2,
BMP8A, SCPEP1, PDE6D, TSKU, EPHA4, COA5, APLP1, OTC, RFX2, SLC7A2, NMU, APBB1, CCNQ, PIM3, PRXL2C, ATXN7L3, SH3BP4, RCE1, OSBPL7, LOXL2, LIPT1, TROAP, PDE7A, LYRM1, TUBAL3,
FBRSL1, TBC1D7, SDHAF3, ZNF317, MATR3, MINDY2, TCOF1, PLK1, RALGAPA2, BCL2L12, TWF1, ZMIZ2, FZD7, NPHP1, CRABP2, CD81, SDR39U1, PCLAF, PEX2, GHITM, SNAP47, CCNB1, B9D1, QTMAN, CHCHD2P9,
NSUN3, RND3, PWWP2B, RTL6, GALNT14, PDSS1, ETS1, RAP1B, COQ2, SLC4A11, CCNB2, CHKB, HBA1, DEAF1, JMJD4, TMEM120B, RAB24, PIGU, ZNF195, ACSL6, RSAD1, SERF2, KIF1B, TMEM160
